Vandetanib_LS 180
Homo sapiens, Harmonizome dataset Tahoe Therapeutics Tahoe 100M Perturbation Atlas

Vandetanib perturbation in LS 180 cell line (Tahoe Therapeutics)

Set type: drug perturbation
Association: gene-drug perturbation associations by differential expression of gene following drug perturbation
Measurement: gene expression by RNA-seq

Increased expression (100):
- HSPA5 (heat shock protein family A (Hsp70) member 5)
- EREG (epiregulin)
- HSP90B1 (heat shock protein 90 beta family member 1)
- PGK1 (phosphoglycerate kinase 1)
- TXNIP (thioredoxin interacting protein)
- ENO1 (enolase 1)
- WDR45B (WD repeat domain 45B)
- SEC31A (SEC31 homolog A, COPII component)
- KDM3A (lysine demethylase 3A)
- GDF15 (growth differentiation factor 15)
- ESYT2 (extended synaptotagmin 2)
- RBPJ (recombination signal binding protein for immunoglobulin kappa J region)
- UBA6 (ubiquitin like modifier activating enzyme 6)
- GPRC5A (G protein-coupled receptor class C group 5 member A)
- RNF145 (ring finger protein 145)
- ANXA1 (annexin A1)
- P4HA1 (prolyl 4-hydroxylase subunit alpha 1)
- CANX (calnexin)
- HERPUD1 (homocysteine inducible ER protein with ubiquitin like domain 1)
- LOC112694756 (uncharaterized LOC112694756)
- PABPC1 (poly(A) binding protein cytoplasmic 1)
- EXOC1 (exocyst complex component 1)
- EMP1 (epithelial membrane protein 1)
- LDHA (lactate dehydrogenase A)
- TFG (trafficking from ER to golgi regulator)
- DDIT4 (DNA damage inducible transcript 4)
- PERP (p53 apoptosis effector related to PMP22)
- FTH1 (ferritin heavy chain 1)
- COPB1 (coat protein complex I subunit beta 1)
- RAB6A (RAB6A, member RAS oncogene family)
- PPP2R2A (protein phosphatase 2 regulatory subunit Balpha)
- LMAN1 (lectin, mannose binding 1)
- GFPT1 (glutamine--fructose-6-phosphate transaminase 1)
- RALGPS2 (Ral GEF with PH domain and SH3 binding motif 2)
- MLEC (malectin)
- PRRC1 (proline rich coiled-coil 1)
- STRN3 (striatin 3)
- PHLDA1 (pleckstrin homology like domain family A member 1)
- S100P (S100 calcium binding protein P)
- AREG (amphiregulin)
- EIF1 (eukaryotic translation initiation factor 1)
- NPM1 (nucleophosmin 1)
- VDAC1 (voltage dependent anion channel 1)
- GOLGA2 (golgin A2)
- FOS (Fos proto-oncogene, AP-1 transcription factor subunit)
- EPS8 (EGFR pathway substrate 8, signaling adaptor)
- KDM6A (lysine demethylase 6A)
- PMAIP1 (phorbol-12-myristate-13-acetate-induced protein 1)
- SLC25A36 (solute carrier family 25 member 36)
- FAM13A (family with sequence similarity 13 member A)
- MBNL2 (muscleblind like splicing regulator 2)
- UBE2B (ubiquitin conjugating enzyme E2 B)
- CALR (calreticulin)
- BAIAP2L1 (BAR/IMD domain containing adaptor protein 2 like 1)
- COPA (coat protein complex I subunit alpha)
- HILPDA (hypoxia inducible lipid droplet associated)
- RAB1A (RAB1A, member RAS oncogene family)
- GARS1 (glycyl-tRNA synthetase 1)
- RAB3GAP1 (RAB3 GTPase activating protein catalytic subunit 1)
- FBXW7 (F-box and WD repeat domain containing 7)
- ARL6IP1 (ARL6 interacting reticulophagy regulator 1)
- GAPDH (glyceraldehyde-3-phosphate dehydrogenase)
- COPB2 (coat protein complex I subunit beta 2)
- MMAB (metabolism of cobalamin associated B)
- PDIA4 (protein disulfide isomerase family A member 4)
- SCARB2 (scavenger receptor class B member 2)
- MXI1 (MAX interactor 1, dimerization protein)
- AP3S1 (adaptor related protein complex 3 subunit sigma 1)
- RPLP0 (ribosomal protein lateral stalk subunit P0)
- ERRFI1 (ERBB receptor feedback inhibitor 1)
- UBR2 (ubiquitin protein ligase E3 component n-recognin 2)
- TMBIM6 (transmembrane BAX inhibitor motif containing 6)
- PLAUR (plasminogen activator, urokinase receptor)
- SPDYA (speedy/RINGO cell cycle regulator family member A)
- TMED2 (transmembrane p24 trafficking protein 2)
- NUP58 (nucleoporin 58)
- ISG15 (ISG15 ubiquitin like modifier)
- BHLHE40 (basic helix-loop-helix family member e40)
- EIF4A2 (eukaryotic translation initiation factor 4A2)
- ANXA2 (annexin A2)
- RAP1B (RAP1B, member of RAS oncogene family)
- PICALM (phosphatidylinositol binding clathrin assembly protein)
- WAC (WW domain containing adaptor with coiled-coil)
- ELP2 (elongator acetyltransferase complex subunit 2)
- H2AC6 (H2A clustered histone 6)
- TAF1D (TATA-box binding protein associated factor, RNA polymerase I subunit D)
- UBC (ubiquitin C)
- ATP2B1 (ATPase plasma membrane Ca2+ transporting 1)
- TMEM59 (transmembrane protein 59)
- ARF4 (ARF GTPase 4)
- YME1L1 (YME1 like 1 ATPase)
- SF3B1 (splicing factor 3b subunit 1)
- ERO1A (endoplasmic reticulum oxidoreductase 1 alpha)
- CCNI (cyclin I)
- MDM2 (MDM2 proto-oncogene)
- PSME4 (proteasome activator subunit 4)
- TMEM41B (transmembrane protein 41B)
- MTHFD2 (methylenetetrahydrofolate dehydrogenase (NADP+ dependent) 2, methenyltetrahydrofolate cyclohydrolase)
- YWHAE (tyrosine 3-monooxygenase/tryptophan 5-monooxygenase activation protein epsilon)
- BZW1 (basic leucine zipper and W2 domains 1)

Decreased expression (100):
SLC12A2 NPSR1 CEMIP RPS6 GMDS GPHN NALF1 HSP90AA1 ALCAM MUC6 TNS4 ITPR2 FHIT AGAP1 RPS2 CD55 PDE4D SMYD3 CCSER1 IMMP2L CADPS FOXP1 TRIM2 RAD51B MUC5AC
PATJ PTMA NAALADL2 VEGFA SPTBN1 DSPP TMSB10 ZBTB20 ANK3 NRXN3 ATXN1 ONECUT3 RPS8 MYO1E PRELID2 RNF43 CD44 TPT1 PTPRK LRBA RPL26 RPL9 ACTG1 SAMD5 GRIN2B
FAF1 TBC1D5 ETS2 NEBL BCKDHB PARD3B EIF4G3 LPP MECOM PTPRG MYO1D PRSS3 RPS12 EXT1 CD46 ROCK2 ANKRD12 ADD3 ATRX SLCO1B3 SH3D19 RPL37A GOLGB1 ARL15 MBD5
MGST1 CACNB2 RPLP2 SNTB1 SAMD12 RPLP1 BAZ2B DSG2 RPS19 CDC42BPA ARHGAP26 RPL36 SPIDR EPHB2 PIGR RAB10 RPL23 SBF2 GREB1L ATP1B1 ANKRD11 EXOC4 EIF5B ARID1B ABHD2
